Organism: Homo sapiens
Source: Harmonizome dataset Carcinogenome Chemical Perturbation Carcinogenicity Signatures
Set type: small molecule perturbation
Association: gene-small molecule perturbation associations by differential expression of gene following small molecule perturbation
Measurement: gene expression by L1000 assay

Increased expression (4):
ST3GAL5, SLC37A4, SNX11, TSPAN6

Decreased expression (4):
- PSMD10 (proteasome 26S subunit, non-ATPase 10)
- TUBB6 (tubulin beta 6 class V)
- PLS1 (plastin 1)
- VIM (vimentin)

Gene set: CRCGN015_MCF10A_48H:N07
isobutyl nitrite 96.31 um perturbation at 48 h in MCF10A (Carcinogenome)
